Gene list: Noscapine
Species: Homo sapiens
Database: Enrichr library LINCS L1000 Chem Pert Consensus Sigs
Set type: genes differentially expressed after treatment with a drug or compound
Resource: https://maayanlab.cloud/sigcom-lincs/#/Download

Up-regulated or higher (243):
ABCB1, ACTA1, AHSP, AIMP2, ALCAM, ALDH3A2, AMD1, ANKRD27, ANXA3, AOC1, AOX1, APBB2, ARHGAP29, ARL4A, ASPM, ATAD2, ATP2A1, AURKB, AZGP1, B4GALT6, BEX3, BIRC5, C2CD2, C7, CALB1,
CAPN15, CAST, CCDC86, CD44, CD84, CDC42EP3, CDC45, CDH16, CDKN3, CDS1, CENPE, CENPF, CEP55, CFI, CKM, CLDN3, COG7, COX17, CPVL, CTSW, CTSZ, CXCL11, DACH1, DDX3Y, DES,
DLC1, DLD, DLST, E2F2, EEF1A2, EIF1AY, ENC1, ENO3, EREG, FCER1A, FCN1, FEN1, FGL2, FHL1, FLG, FLNA, G0S2, GALC, GAS1, GATAD2A, GPX3, GRIA2, GRSF1, GSTM3, GTF3A,
GTSE1, GYG1, HBD, HIGD2A, HIRA, HLA-DRB1, HMBS, HMGB2, HMMR, IARS2, ID4, IFRD2, IL2RG, INHBA, IPO13, ITGA4, KCTD14, KDM5D, KIF11, KIF1B, KIF20A, KIF4A, KLF1, KLHL41, KLK11,
KLK2, KLK3, KLK5, KPNA2, LAMP5, LCE2B, LCN2, LEF1, LGALS1, LGALS2, LGR5, LMNB1, LRRC15, LSP1, LXN, LYPD1, LYZ, MAD2L1, MB, MCTP1, MEIS2, MICU2, MINPP1, MRPS2, MSMB,
MTA1, MYBPC2, MYH2, MYL1, MYL2, NDUFS8, NEK2, NELL2, NFATC3, NFE2, NID2, NME4, NOTCH1, NOTCH2, NOTCH2NLA, NPM3, NPY1R, NR2F2, NR4A2, NRCAM, NRP1, NUSAP1, ODC1, OSBPL10, PAK1,
PAK1IP1, PAPSS2, PCP4, PCSK1, PDE8B, PDGFC, PDLIM7, PDPK1, PEX11A, PFKM, PHLDA1, PHLDA2, PIK3CB, PLA2G2A, PLEKHM1, PLK1, PLN, PNMA1, PNMA8A, POLR2I, POLR2L, PRKAR2B, PRKCA, PRR7, PSRC1,
PTGER4, QPCT, RBFOX1, RBP1, RFC3, RNASE6, RNF144A, RNF43, RPS4Y1, RRM2, RRS1, S100A10, SERPINB2, SGCB, SLC25A14, SLC26A2, SLC37A4, SLC39A4, SLC47A1, SMPX, SMTN, SNAP25, SNCA, SORBS1, SPP1,
SRM, STEAP1, STUB1, STXBP2, SULT2B1, SVIL, TAX1BP3, TESC, TGFB1, THBS1, TM4SF1, TM9SF3, TMEM131L, TMEM158, TMEM164, TNNC1, TNNC2, TNNI1, TNNI2, TNNT1, TPCN1, TPD52L1, TPM4, TRAPPC3, TSPAN4,
TSPAN8, TTN, TUBB6, TUBGCP3, TYMS, TYRP1, UBE2C, UGT2B28, UQCRFS1, USP1, VANGL1, WT1, XPNPEP1, YME1L1, ZIC1, ZNF185, ZNF217, ZYX

Down-regulated or lower (246):
ACKR3 ACLY ADAM28 ADH5 ADIRF ADM AK4 AKR1B10 AKR1C1 AKR1C2 AKR1C3 ALB ALOX5 ANO1 ANXA10 APOL1 ASCL1 ASNS ASS1 ATF3 BAALC BHLHE41 BLNK BPGM BTG1
BTG2 C4BPA CACNA2D2 CALCOCO2 CCL4 CD52 CD55 CDK14 CDS2 CEACAM6 CFD CHI3L2 CHN1 CLCA4 CLDND1 CLEC2B CLEC3B CLU CNIH4 COL21A1 COPS7A COX7A2 CPA3 CPD CRABP1
CTSE CXCL13 CYB5A CYB5R2 CYP4B1 DAAM2 DAXX DDIT3 DEFB1 DNAJB9 DNMT3A DRAM1 DTX4 DYNLT1 EFHD1 EIF2S3 EIF4EBP1 ELL2 ENPP2 ENTPD4 ETS2 EZR FA2H FBLN1 FGA
FGB FGFR1 FGG FMO3 FNDC3B FOXF2 FUCA1 FXYD3 FZD10 FZD5 GABRP GBP2 GLUL GPATCH8 GPC3 GPC4 GPX1 GPX2 GRB7 GSDMB GSN GSTA1 HILPDA HLA-B HLA-C
HLA-F HMOX1 HP HPGD HSD17B2 HSD17B4 HSPA13 HSPB8 IFI16 IGFBP2 IGFBP4 IKZF1 ISG20 ITM2C KCNJ2 KIAA0040 KRT13 KRT15 KRT17 KRT19 KRT7 LARP6 LBH LMO4 LPAR1
LPCAT1 LYN MAOB MEF2C MFAP3L MFAP4 MKNK1 MME MS4A1 MTUS1 MZB1 NCK1 NCOA4 NDNF NFATC4 NLRP2 NPRL2 NTRK2 NUPR1 OFD1 OLFML3 ORM1 OXTR PAMR1 PAX5
PCNA PCSK5 PCSK6 PER2 PFKL PHC1 PLCG2 POU2AF1 PPFIBP2 PPP1R3C PRDX4 PRNP PRODH PRSS12 PSAT1 PSG5 PTCH1 PTK7 PTN RAB11FIP1 RAB40B RBM34 RCAN1 RET RGCC
RGS5 RNASET2 RRAS2 RUNX1 S100A9 SAP30 SASH1 SAT1 SCGB1A1 SCGB1D2 SCGB2A2 SCPEP1 SCRG1 SDC4 SELENOP SEMA5A SERPINA1 SERPINA3 SERPINB3 SERPINB4 SERPINB9 SERPINF1 SERPINI1 SFTPA2 SFTPB
SFTPC SFTPD SHC1 SIK1 SLC16A1 SLC2A1 SLC39A8 SLPI SMC1A SOD2 SPINK1 SPRR3 SPTBN1 ST6GAL1 STEAP3 STK17A STK39 SWAP70 TAF1D TBXA2R TCIM TCN1 TF TFF3 TFPI
TMEM230 TMEM255A TMEM59 TMT1A TNFAIP6 TNFSF10 TP63 TPD52 TPST2 TRIB3 TRIM29 TSC22D3 TXN TXNDC9 TXNIP UPK1B UST VEGFD WASHC4 ZNF195 ZNF395
